Organism: Homo sapiens
Source: Enrichr library LINCS L1000 Chem Pert
Set type: genes differentially expressed after treatment with a drug or compound
Resource: https://clue.io/

Up-regulated or higher (89):
MIA2, CLU, UTP14A, ZXDC, LILRB3, CDC14A, ZNF787, LDOC1, ADAMTS8, GPR85, AKAP9, DTNA, PDLIM4, PIGF, PTPRC, NPAS2, EID1, NUBP2, IVD, IL16, SPDL1, NREP, ZNHIT3, NRXN2, KLHL9,
AP1S1, AFF1, KCNJ12, EHD1, PPIA, H2BC8, CHD8, AURKA, WASHC3, POU5F1P4, CEP68, IGF2R, HAVCR1, PLIN3, EIF1AX, ZNF79, GLP2R, PPP3R1, APMAP, KIF18B, CLDN7, BCAT1, ESR1, IDH3A, PIN1P1,
CRB1, IDH3G, A4GALT, P2RY14, PPP2R5D, GRIN1, COL10A1, ZSCAN18, MEAK7, P2RY2, BEX4, LIG3, CTAGE1, LDHC, ENSA, SRCAP, FAM234B, IGFALS, PPFIBP2, ZSCAN2, ZNHIT6, TICAM1, MTCL1, ANK2, MELK,
TAF1D, SFRP1, NMT1, MSX1, AK2, PHC1, CLCNKB, LAP3, ATXN10, CLIP1, ZWILCH, RBCK1, HLA-DRA, EPB41L1

Down-regulated or lower (71):
MAP2K3, KIR3DL1, ATP2B2, BAG4, PLXDC1, DEK, TMEM97, CTNND1, SDHAF3, TOP2A, NIPSNAP1, HNRNPH2, UBE2J1, IREB2, CENPF, CAST, SCP2, HCG4B, TNFRSF4, C1orf35, NTRK2, MTMR1, ISL1, CLN5, ABLIM1,
DNM1, NALF2, BHLHE40, ASAP3, ARID1A, CEP83, SORBS3, HADHB, ADAMTS7, CPNE6, ICAM3, ABHD2, STK25, CYP4F11, CRYZ, RECK, EML3, SLC22A1, SPAG7, GRB10, CCDC7, AK2, PSMD10, IER3, TIMM9,
USP14, PTPRF, APBA1, CCDC121, ATOX1, ACBD3, SDHB, DCTN5, BAMBI, GABRR2, TERF2IP, FKBP4, ATF7IP, ABHD5, AMACR, GGA1, JADE2, EPHX2, KCNQ3, PPP1R7, HNRNPH3

Set: CPC006 SW480 6H-chaetocin-0.08
